Bentamapimod_SW 1088
Homo sapiens, Harmonizome dataset Tahoe Therapeutics Tahoe 100M Perturbation Atlas

Bentamapimod perturbation in SW 1088 cell line (Tahoe Therapeutics)

Set type: drug perturbation
Association: gene-drug perturbation associations by differential expression of gene following drug perturbation
Measurement: gene expression by RNA-seq

Increased expression (100):
B2M MT2A GAPDH VIM HLA-A CD44 HSP90B1 FTL ENO1 CALR HSP90AA1 LDHA FTH1 LGALS1 SOD2 ZBTB20 TGFBI EIF1 TIMP3 MYH9 RPL37A STC1 IGFBP7 PABPC1 PTN
LRRFIP1 KCNMA1 PLOD2 TMSB10 POTEF ADM SPARC HLA-B TOP2A SEPTIN7 CALM1 RPL11 ANXA2 RPS8 RACK1 UBC HSPA5 SERPINE2 S100A10 FAM13A ATP2B4 ACTR2 CALM2 CLIC4 S100A6
EXT1 CTNNA1 CSNK1A1 IFIT3 HSP90AB1 BRD2 HLA-C ZSWIM6 CAVIN1 ECE1 MAP1B NAP1L1 PTPN14 DSTN BNIP3L CANX RPS12 RPL23 RPL12 IGFBP3 ANO6 PDIA6 SYNJ2 GLG1 ZNF395
VDAC1 GRB10 LOC102724023 TPT1 NEDD4L TNFAIP3 PKM CENPF RSAD2 FNIP1 GBP2 RPLP2 DDIT4 SH3KBP1 FNDC3B RBMS3 NAMPT SRRM2 BSG ABL2 YWHAZ IFIT2 SP100 RPS14 TOMM7

Decreased expression (100):
COL6A3, CDH13, SEMA5A, VCL, HMGA2, COL6A2, EFNA5, COL5A1, ERRFI1, COL7A1, GARS1, LOXL2, SEC31A, COL6A1, RBM39, OGA, ANKIB1, SRPK2, PSD3, BIRC6, USP34, INHBA, RASAL2, HNRNPA2B1, TRIO,
HIPK2, ZEB2, RPS6KC1, EXOC4, CAPZA1, CUL3, TANC2, TFPI, MBD5, BRAF, AKAP12, NKTR, GRIK5, FAF1, SLC4A7, AKT3, ETV6, RBM25, PPP6R3, SEMA3A, ABCA1, RAI14, MON2, UFM1, HOOK3,
HP1BP3, LUC7L2, NCOA3, NABP1, FBXW7, OSMR, VMP1, KBTBD2, GPCPD1, DDX17, KDM5B, YEATS2, RBM33, PHLDA1, STRN3, KRIT1, FUS, TCF12, MED15, FKBP10, CARD16, MMAB, MCU, MAPK8, ITPR2,
STK17A, LRBA, SUCO, WDR33, ZHX3, NKD1, KDM4B, FHIP1A, UBE2V1, ZNF644, PIK3R3, WTAP, PANK2, AOPEP, DSCAM, DDX5, DNAH11, COL5A2, SREK1, PYGL, GBE1, EP300, GLIS3, TPD52L2, SLC6A8
